# Bipartite Tad Ensures Tsix GSE111205 1

Organism: Mus musculus
Source: Enrichr library RNAseq Automatic GEO Signatures Mouse
Set type: genes differentially expressed between conditions of a GEO RNA-seq study

Up-regulated or higher (250):
Klk1, Lap3, Gsta3, Plcb4, Zfas1, Rpl23a, Tmem81, Ceacam20, Tars1, Cdyl2, Gm7536, Rpl10a, Pros1, Ccdc73, Cmklr1, Majin, Sigirr, Pla1a, Zfp72, Adgrd1, Neb, Ubxn2a, Drc3, Rpl12, Jakmip1,
Lgals3, Igkv12-89, Pgc, Gm10275, Ebp, Aurkc, Gm12671, Ngdn, Acsbg3, Asns, Arhgap30, Slc25a36, Zfp292, Uba52rt, Zp3, mt-Co1, Ntn1, Slc15a1, Dppa5a, Esco2, Rpl4, Txnip, Rps18, Rpl18a, 1700018B08Rik,
Ckmt1, Ano9, Ushbp1, Fam25a, Adhfe1, Cenpp, Rpl13a, Mog, Adap1, Sgk2, Pola1, Apoc1, Mcts2, Septin1, Iqcg, Clcnka, Rpl26, Rpl21, Rpl14, Mras, Pla2g4e, Crtac1, Mlh3, Rps5, Jam2,
Rpl24, Gm10359, Phf11d, Ephx2, Tex14, Adh4, Rps3, Mcf2, Rpl13, Mapda, Ankrd33b, Pecam1, Parvg, Hsf2bp, mt-Atp6, Csrnp3, Tfpi, Gm11478, Amt, Napepld, Ildr1, Catsperd, 1700028K03Rik, Psat1, Tmprss13,
Ndufb4c, Ccm2l, Lgals9, Aoah, Eef1a1, Eed, Slc1a1, Aplp1, Stag3, Hap1, Prelid2, Ccdc121, Rgs22, Rpl23, Epb41l4a, Prdm14, Ooep, Hsp90aa1, Gm12191, Klhdc7a, Gpr160, Nfkbia, Nupr1, Zfp59, Mybpc3,
Rpsa, Rps14, Tekt1, Nfu1, Sord, Ccdc175, Glo1-ps, Tet2, mt-Co2, Dnah8, Calb2, Or6x1, Nphs1, Trpm1, Or8d4, Clcnkb, Cryzl1, Phf11b, Rps24, Cep55, Hmces, Calhm5, Hadha, Dnajc7, Rps7-ps3,
Spp1, Nfib, Rps23, Zfp459, Fkbp6, Rasgrp1, Slc66a2, Rinl, Rpl32, Pmel, Gpr139, Tdrd12, Myh13, Nanog, Rps4x, Klf10, Hydin, Slc17a9, Gm9320, Ndufb9, Pax8, Gcat, Trim6, Ebf1, Rpl17,
Rpl36a, Nos3, Tcl1, Afg1l, Gm14411, Anp32a, Dixdc1, Tigar, Ndufb11, Taf15, Aldh1l2, Gm8282, Manba, Atp6v0a4, Ldhb, Triml2, Anxa7, Glo1, Rpl22, Ccnb1ip1, Smc1b, Ephx1, Cobl, Fbxw10, Tbx3,
Myo1g, Adgre5, Pou2f3, Xrcc5, Rpl6, Mga, Rps17, Rps28, Ech1, Mrpl24, Pfkp, Aff1, Sult6b1, Atp12a, Lars1, Ubap1l, Acap1, Hormad2, Gss, Atp2a3, Hlf, Spef2, Ccdc191, Rdm1, Zmat4,
Lactb2, Slc25a12, Rtel1, Ubald2, Gpx2, Rpl3-ps1, Arrdc4, Zfp42, Serpinb6c, Triml1, Vmn1r51, Ccdc141, Camk1d, Nars1, Treml2, Gtsf1l, Cradd, Abi3bp, Morc1, Mia, Inhbe, Cdo1, Epha4, Dennd2c, Bbs9

Down-regulated or lower (248):
2200002D01Rik, Aadat, Adgra2, Adgrl2, Adra1d, Aebp1, Ak5, Alcam, Amfr, Amotl1, Apela, Ar, Arid2, Armcx4, Arpc5, Arsb, AU015836, Barx1, Bcl2, Bend4, Bst2, Ca2, Ca3, Cacng6, Cacng7,
Cald1, Capn2, Cbln4, Ccdc184, Ccdc194, Ccn1, Cdh10, Cdh24, Cdkn1c, Cdkn2a, Cftr, Chst1, Chst15, Cilp2, Cited1, Clcn5, Clic5, Clic6, Cnih2, Cnih3, Cnn2, Cnr1, Cntfr, Cobll1, Col5a2,
Cyp21a1, Cysltr1, Dbn1, Dcn, Dlk1, Dok2, Dpysl2, Dsc3, Dtx4, Dusp10, Efnb1, Efnb2, Egfr, Eif2s3y, Emilin3, F2r, Fam13c, Fbn1, Fgf14, Fkbp10, Flnc, Fmnl2, Fndc3c1, Foxe1, Foxl2,
Fras1, Frmd3, Frmd4b, Fstl1, Gfra1, Gli3, Gnai1, Gng10, Gng11, Gramd1c, Greb1l, Grip1, Has2, Hdgfl3, Hecw2, Hmgb3, Hmgn5, Homer2, Hoxa1, Id1, Igsf10, Ildr2, Inhba, Irs2, Irx3,
Itga8, Itgb8, Itgbl1, Jph1, Kctd16, Kif1a, Kif21a, Klf7, Klhdc8a, Klhl30, Kynu, Lfng, Lgals1, Limd2, Lpar4, Lpgat1, Lrp8, Lrrc8c, Lrrk2, Magea9, Mapkapk2, Mark1, Marveld1, Med12l, Meis2,
Mfap3l, Mical2, Mmp23, Mmp25, Mpdz, Mrc2, Myh10, Myl9, Nat8l, Nav3, Nes, Ngef, Nhsl1, Npas4, Nsd2, Nup62cl, Obsl1, Pbx1, Pcdh19, Pdlim2, Pdlim3, Pdlim7, Pea15a, Peg12, Pim2,
Pitx2, Pkdcc, Plekha1, Podxl, Pon2, Pou3f1, Prnp, Prph, Prtg, Ptn, Ptpn14, Pxdc1, Pxdn, Rab36, Rasgrf2, Rbm46, Rbms1, Rcbtb2, Rfx6, Rgs7bp, Rhobtb3, Rims2, Ripor3, Rnd3, Rnf217,
Rtl8c, S100a6, Sall2, Satb1, Scara3, Sel1l3, Sema3e, Sema4c, Septin5, Serinc5, Setbp1, Setd7, Sh3bgrl, Sh3bp5, Shisa3, Slc16a2, Slc22a23, Slc25a24, Slc25a4, Slc27a2, Slc35f1, Slc5a5, Slc5a7, Slc6a14, Slco3a1,
Slitrk5, Smo, Smpdl3a, Sox11, Spats2l, Specc1, Spsb4, Ssbp3, St7, St8sia3, Stk32a, Stmn4, Sulf1, Syde1, Syne2, Syt11, Syt13, Tagln, Tent5a, Tet3, Tgfb1i1, Thbs2, Thbs3, Thbs4, Timp3,
Tlr2, Tmem229a, Tmem254, Tnnt3, Tpm1, Tpm2, Trio, Tspan2, Tuba1a, Tubb6, Ube2ql1, Unc45b, Vash2, Vgll3, Vrtn, Vwa2, Wnt9a, Zfhx4, Zfp618, Zfpm2, Zhx2, Zswim8, Zxdb

Study: GSE111205
